# TMEM98

Organism: Homo sapiens
Source: Harmonizome dataset LINCS L1000 CMAP CRISPR Knockout Consensus Signatures
Set type: gene perturbation
Association: gene-gene associations by differential expression of gene A following perturbation of gene B
Measurement: gene expression by L1000 assay

transmembrane protein 98. This gene encodes a transmembrane protein. A missense mutation in this gene result in Nanophthalmos 4 (NNO4). Alternatively spliced transcript variants encoding the same protein have been found for this gene. [provided by RefSeq, Sep 2014] (NCBI Entrez Gene Database, 26022)

Increased expression (249):
GNAS, IKZF1, SFRP1, MAGEA3, NIBAN1, PRKCA, HERC5, CSGALNACT1, SRPX, LTF, PRAME, TSPYL5, IKBKE, FEZ1, PDGFC, ITK, GBP1, DPYD, TFF1, EGR2, HERC6, HACD1, TMX4, TCEAL2, IL2RG,
CASP10, BCHE, TARP, TMEM158, GPR171, ARHGAP15, PCP4, DMD, ITM2A, MYO1C, RELB, MAGEA12, SELL, IFI44, GALNT7, IQGAP2, MAGED1, IFI16, CCR7, CCL5, CD53, PNMA8A, ANO10, AKAP12, GLOD4,
AKT3, TGM2, LGALS13, GALNT12, IFI44L, CYP1B1, PIP5K1B, NCAM1, SERPINA3, TIMM9, GYPC, CPVL, SYNM, ALCAM, CXCL10, NCKAP1L, CHST2, EGR3, TNFSF4, LCP1, LY75, COL4A5, DLK1, TLE4, LAMC1,
NAP1L3, FHIT, SYNGR3, PITX3, SIDT2, ADO, TMEM255A, GFPT2, ARMCX1, COCH, CD70, KCNJ16, SNCA, CXCL12, SMARCA2, CPQ, SVIL, PRKACB, TNFAIP3, PER3, NELL2, BTN3A3, CAPN6, ADGRE1, OAS1,
CSRP3, ARHGAP6, STAT1, GALC, RNF144A, ENTPD1, ANXA3, ACTG2, DDX60, SPART, SRGN, TSPAN8, OAS2, KLRB1, BTN3A2, TNIK, PIK3CD, RGS4, OXTR, BST2, VEGFC, CNN1, GIMAP6, WIPF1, SEMA3C,
SMARCA1, OGFOD3, ALOX5, SP110, CHST11, ELK3, GPRC5B, GSPT2, SLC7A1, MYH10, GBP2, ATP8A1, FAM111A, CD247, LRRN3, LAPTM4B, PAK1, SORL1, ALDH1A1, HCP5, RAD23B, SSX1, SOX11, CYRIA, CD48,
H2BC21, MLH1, KRT81, GPRASP1, FXYD5, MSRB2, SLC19A2, TCN1, CSRP1, RTN1, PDE8B, EPAS1, C1orf115, TADA2A, ZEB2, GOLM1, OPTN, TMED3, GIMAP4, SAMSN1, VLDLR, LPIN1, PFKP, ENO2, PEX12,
SLC39A14, ZFPM2, PIP4K2A, VCAN, GCH1, CYBRD1, NACC2, EXTL2, PTGER4, CD3E, STK38L, ERAP2, MT1G, NIPSNAP2, HLA-DRB1, ACTN1, GALNT3, AMPH, IFIH1, PDZRN3, C1orf54, KCNMB1, USP18, MOXD1, KCNN4,
NME4, APOBEC3B, SUCO, IRAK3, NFKBIE, PLAUR, MMP7, ALDH9A1, STAT5A, PBX1, IL2RB, SASH3, ISG15, THYN1, WT1, ARMCX6, RARRES1, NAV3, CHRDL1, RUNX3, MBNL1, XAF1, HLA-DPA1, CCNG1, BNIP3,
SESN1, OGN, DUOX2, ZCCHC24, IL32, STAT4, VWA8, ARMCX2, ATP6V0E2, MAGED2, DMXL2, SLC24A3, IL13RA2, ACP2, BEX3, CHI3L2, PSMB9, SLC43A3, SAMHD1, NMT2, NOTCH2, HCLS1, MFAP5, ACP3

Decreased expression (249):
MAP7, GAPDH, CXCL14, ADIRF, PERP, CRABP2, CYB5A, CXADR, GUSBP3, SCGB2A1, SPINK1, S100A2, CASP2, EIF2S3, AKR1C1, S100A9, SPRR1A, KLF6, SPRR3, PPL, ATP8B1, TXN, S100A8, CRK, EZR,
KRT23, KHDRBS3, SPRR1B, NDRG1, AQP3, ZNF721, ZNF160, EMP2, DUSP1, RAB25, BTG1, CD9, LITAF, SWAP70, RGCC, AKR1C3, WSB1, COXFA4L2, ACKR3, IMPA2, GLUL, CEACAM6, AKR1C2, DSP, KRT13,
HIP1, CTBP2, NVL, SERPINB1, KRT6A, NCK1, RTN2, DSTN, SOWAHC, ZNF611, GJA1, PCK1, NPIPB3, SFN, ELN, JUP, BPHL, FGFR3, HSPB8, FBXW12, SCGB1D2, VAMP8, RHOB, TOX3, CRCT1,
CRIP1, CA12, CCNG2, KRT6B, TRIM29, AUTS2, MYO1B, SCD, RHCG, ADM, SLC38A1, CLEC3B, PDZK1, CTSD, SDC1, YBX3, ASS1, TIMP3, SERPINB5, POLR2J2, LPCAT1, PDLIM1, KCNJ15, TPM4, TMEM14A,
HILPDA, GAREM1, ECM1, SPINK5, SCGN, SKAP2, SPRR2B, HOPX, CGA, CSTA, BHMT2, GPX4, GRK2, TSPAN12, RAPGEF5, ANGPTL2, KLK7, HSPA1A, CRIP2, PTPN13, S100A14, PAPSS2, EFNA1, PRR11, KRT14,
AGAP1, SEPTIN10, LYPD3, TNNT1, KLK10, IPO13, KLF5, FXYD2, SLC16A6, BEX1, ID2, SLC27A2, NOTCH1, YWHAE, CSNK1A1, HAUS2, KRT16, TPSAB1, ALDH3A2, CEACAM5, CALML3, EFHD1, DAB2, ZNF665, ZKSCAN1,
IVL, RIDA, EXPH5, ENPP2, HMGB3, MAPK13, INSM1, SLC6A3, VTN, ID3, SCAF11, ESRP2, OPHN1, FERMT1, EMP1, SRSF10, AMBP, LYPLA1, KRT5, CD58, CLDN4, GBA3, RNF128, FRS2, SCNN1A,
HELLS, SCGB2A2, TTC39A, PRODH, ADGRF5, ARPP19, GSTA1, SIK1, CLCA4, TM4SF1, NPEPL1, ETS2, DUSP11, NPR3, PELI1, RNF44, AMOTL2, ABHD17B, CNIH4, GTF2H3, RARRES2, GRB7, STX3, GTPBP3, ABCD3,
CHST15, TMBIM4, S100A4, MTCL1, ACAT2, MYCBP, JAG2, CLDN3, EGLN3, ZDHHC11, PKP2, FBLN2, CA2, PTK2B, REL, CHP1, MRPL13, RIPK4, SERPINB2, EVA1B, CITED2, UBE2G2, TMEM176B, RTN4, SPP1,
TAOK1, SEMA3F, RBBP4, EPS8L2, PLEKHM1, GPX2, ARHGAP35, NUTF2, MMP3, APOA2, PTP4A3, TRAPPC2L, DKFZP586I1420, ERBB3, TP53, TBL1XR1, DEF8, C4BPA, NOTCH3, PPP1R14B, DDC, GLTP, BHMT, SH3YL1

Link: https://ncbi.nlm.nih.gov/gene/26022
